Gene set: CPC006 THP1 6H-sb 216763-10.0
Species: Homo sapiens
Database: Enrichr library LINCS L1000 Chem Pert
Set type: genes differentially expressed after treatment with a drug or compound
Resource: https://clue.io/

Up-regulated or higher (62):
- PTGDR (prostaglandin D2 receptor)
- NRP1 (neuropilin 1)
- TBC1D1 (TBC1 domain family member 1)
- DBF4 (DBF4-CDC7 kinase regulatory subunit)
- ALDH1A2 (aldehyde dehydrogenase 1 family member A2)
- DSP (desmoplakin)
- ARID1A (AT-rich interaction domain 1A)
- ABCA1 (ATP binding cassette subfamily A member 1)
- GUF1 (GTP binding elongation factor GUF1)
- WNT6 (Wnt family member 6)
- ARHGAP19 (Rho GTPase activating protein 19)
- RTN3 (reticulon 3)
- ATP2A3 (ATPase sarcoplasmic/endoplasmic reticulum Ca2+ transporting 3)
- ELK4 (ETS transcription factor ELK4)
- ISG20L2 (interferon stimulated exonuclease gene 20 like 2)
- ZNF207 (zinc finger protein 207)
- CDC14A (cell division cycle 14A)
- TIMP3 (TIMP metallopeptidase inhibitor 3)
- MARS1 (methionyl-tRNA synthetase 1)
- B9D2 (B9 domain containing 2)
- KNG1 (kininogen 1)
- MTCL1 (microtubule crosslinking factor 1)
- POU3F2 (POU class 3 homeobox 2)
- LST1 (leukocyte specific transcript 1)
- AKAP13 (A-kinase anchoring protein 13)
- CCND2 (cyclin D2)
- ANK2 (ankyrin 2)
- ABHD2 (abhydrolase domain containing 2, acylglycerol lipase)
- PVR (PVR cell adhesion molecule)
- RPS16 (ribosomal protein S16)
- AAK1 (AP2 associated kinase 1)
- ZNF10 (zinc finger protein 10)
- APMAP (adipocyte plasma membrane associated protein)
- NPRL3 (NPR3 like, GATOR1 complex subunit)
- DNAJC6 (DnaJ heat shock protein family (Hsp40) member C6)
- LINC00472 (long independently transcribed non-coding RNA 472)
- TMEM230 (transmembrane protein 230)
- BRD3OS (BRD3 opposite strand)
- PATJ (PATJ crumbs cell polarity complex component)
- ITGBL1 (integrin subunit beta like 1)
- BABAM2 (BRISC and BRCA1 A complex member 2)
- OLFML2B (olfactomedin like 2B)
- CRB1 (crumbs cell polarity complex component 1)
- PLPP1 (phospholipid phosphatase 1)
- CDY1 (chromodomain Y-linked 1)
- ANGPT2 (angiopoietin 2)
- IDH3B (isocitrate dehydrogenase (NAD(+)) 3 non-catalytic subunit beta)
- ITPR1 (inositol 1,4,5-trisphosphate receptor type 1)
- NTRK2 (neurotrophic receptor tyrosine kinase 2)
- ANAPC5 (anaphase promoting complex subunit 5)
- C1orf54 (chromosome 1 open reading frame 54)
- DKK3 (dickkopf Wnt signaling pathway inhibitor 3)
- AQP1 (aquaporin 1 (Colton blood group))
- DLK2 (delta like non-canonical Notch ligand 2)
- OGT (O-linked N-acetylglucosamine (GlcNAc) transferase)
- HEBP1 (heme binding protein 1)
- ZNHIT2 (zinc finger HIT-type containing 2)
- COPS8 (COP9 signalosome subunit 8)
- ATP6V0E1 (ATPase H+ transporting V0 subunit e1)
- ZNHIT6 (zinc finger HIT-type containing 6)
- DYRK1B (dual specificity tyrosine phosphorylation regulated kinase 1B)
- INTS9 (integrator complex subunit 9)

Down-regulated or lower (43):
ADCY1, ADI1, ADSS2, AGL, AKR1C3, ATP6V1A, BAZ2A, BCAP29, BMP7, CA4, CACNB2, CAST, CFLAR, COIL, CUL5, DHRS2, DPYD, DUSP4, ESRRA, FDFT1, GLI2, GM2A, GNG11, HDAC6, HEMK1,
HHEX, HSPA13, HTR3A, IER3, IKBKE, INPP4A, JPT2, KCNK7, MYCBP2, NRAS, PPAT, PPP2R3C, PSMC6, RAI14, RNMT, TSPAN6, USP7, UTP25
